# CPC014 A375 6H-s1205-10.0

Organism: Homo sapiens
Source: Enrichr library LINCS L1000 Chem Pert
Set type: genes differentially expressed after treatment with a drug or compound
Resource: https://clue.io/

Up-regulated or higher (59):
- AAK1 (AP2 associated kinase 1)
- ABHD2 (abhydrolase domain containing 2, acylglycerol lipase)
- ADAP1 (ArfGAP with dual PH domains 1)
- ADCY9 (adenylate cyclase 9)
- AKAP13 (A-kinase anchoring protein 13)
- AMACR (alpha-methylacyl-CoA racemase)
- APOOL (apolipoprotein O like)
- AQP4 (aquaporin 4)
- ATOSB (atos homolog B)
- BBS4 (Bardet-Biedl syndrome 4)
- BNIP3 (BCL2 interacting protein 3)
- BTF3P11 (basic transcription factor 3 pseudogene 11)
- C6orf120 (chromosome 6 open reading frame 120)
- CBLL1 (Cbl proto-oncogene like 1)
- CD47 (CD47 molecule)
- CNOT3 (CCR4-NOT transcription complex subunit 3)
- CPSF7 (cleavage and polyadenylation specific factor 7)
- CTBP2 (C-terminal binding protein 2)
- DDX28 (DEAD-box helicase 28)
- DECR2 (2,4-dienoyl-CoA reductase 2)
- DPT (dermatopontin)
- DRD1 (dopamine receptor D1)
- EPHA3 (EPH receptor A3)
- ETF1 (eukaryotic translation termination factor 1)
- EXTL1 (exostosin like glycosyltransferase 1)
- GABBR2 (gamma-aminobutyric acid type B receptor subunit 2)
- HTR3A (5-hydroxytryptamine receptor 3A)
- IFI44L (interferon induced protein 44 like)
- IL22RA1 (interleukin 22 receptor subunit alpha 1)
- IL27RA (interleukin 27 receptor subunit alpha)
- IL6ST (interleukin 6 cytokine family signal transducer)
- INPP5B (inositol polyphosphate-5-phosphatase B)
- IPPK (inositol-pentakisphosphate 2-kinase)
- ITGA7 (integrin subunit alpha 7)
- KLHL27 (kelch like family member 27)
- KRT84 (keratin 84)
- LAMA2 (laminin subunit alpha 2)
- LMO4 (LIM domain only 4)
- MAP2K2 (mitogen-activated protein kinase kinase 2)
- MAP3K7 (mitogen-activated protein kinase kinase kinase 7)
- MEIS3P1 (Meis homeobox 3 pseudogene 1)
- MTMR7 (myotubularin related protein 7)
- NBR1 (NBR1 autophagy cargo receptor)
- NPM1 (nucleophosmin 1)
- NR0B1 (nuclear receptor subfamily 0 group B member 1)
- NR4A3 (nuclear receptor subfamily 4 group A member 3)
- ODAD2 (outer dynein arm docking complex subunit 2)
- PDE4DIP (phosphodiesterase 4D interacting protein)
- PPM1G (protein phosphatase, Mg2+/Mn2+ dependent 1G)
- RPA1 (replication protein A1)
- RREB1 (ras responsive element binding protein 1)
- SASH3 (SAM and SH3 domain containing 3)
- SHTN1 (shootin 1)
- TAF1D (TATA-box binding protein associated factor, RNA polymerase I subunit D)
- TCF3 (transcription factor 3)
- TNFRSF25 (TNF receptor superfamily member 25)
- TOX4 (TOX high mobility group box family member 4)
- UTP14A (UTP14A small subunit processome component)
- ZNF10 (zinc finger protein 10)

Down-regulated or lower (131):
NNT, SKIC2, DSG2, BCL11A, PTK2B, FLJ42627, DEPDC5, PPAT, CYP2A7, PSIP1, RAB3GAP1, AASS, FGA, SCP2, TP53BP2, TLE6, C11orf71, CPOX, ERLIN1, AMDHD2, IGHM, ANO1, DCAF8, CTSE, GATA3,
ACAA1, IKBKE, ZNHIT2, CAPRIN1, MELK, ARL4C, PLAAT1, GOLGA2, DAP, HLA-C, KLHL21, HDC, ALX3, ZNF586, CERS4, CASP3, ARID5B, CCHCR1, JPT2, BAZ2A, ZNF787, HERC2P3, COQ8A, OXA1L, FAM149B1,
HDAC6, AOX1, RECK, SLC35A1, DDX3X, FGFR2, APBA1, IL12A, AMACR, FTCD, CHEK1, CTRL, DCAF13, ZNF79, KIF14, CPSF1, MMP1, ZNHIT6, BTG3, STAT3, CD93, ARHGAP35, CD84, MTERF3, PTPRA,
ACO2, CCNT2, JMJD6, ANO2, BCR, SH3BP5, ASMT, ARHGAP25, ZSCAN12, HSPH1, ADCY2, ADH5, DNAI2, CRB1, ARPC2, GAPDH, PAX8, LRRC15, CDHR1, DOC2B, ADAM11, GGA1, PHGDH, TP53BP1, ANKRA2,
BHLHE40, CCND3, NAXD, ASPN, ANGPTL2, ZXDC, RPA2, ACTR5, ARL1, HLA-DRA, GRIN1, ZXDB, EED, CACYBP, NUS1P3, CA4, BCAP29, ATXN7L1, ABLIM1, AGPAT4, GDI2, CPS1-IT1, TMCO1, HSD17B11, DPT,
EHD1, XPNPEP2, ASMTL-AS1, ZNHIT3, FDFT1, DMAC2L
